Gene set: protoveratrine A-2144
Species: Homo sapiens
Database: Enrichr library Old CMAP
Set type: genes differentially expressed after treatment with a drug or compound
Resource: http://www.broadinstitute.org/cmap/

Up-regulated or higher (100):
- ADCY2 (adenylate cyclase 2)
- ADORA1 (adenosine A1 receptor)
- AKAP8L (A-kinase anchoring protein 8 like)
- ALDH7A1 (aldehyde dehydrogenase 7 family member A1)
- AP4S1 (adaptor related protein complex 4 subunit sigma 1)
- APAF1 (apoptotic peptidase activating factor 1)
- ARHGAP1 (Rho GTPase activating protein 1)
- ARNT (aryl hydrocarbon receptor nuclear translocator)
- ATXN2L (ataxin 2 like)
- B9D1 (B9 domain containing 1)
- BCL6 (BCL6 transcription repressor)
- CAPN10 (calpain 10)
- CD209 (CD209 molecule)
- CD6 (CD6 molecule)
- CDC42BPA (CDC42 binding protein kinase alpha)
- CDKN1C (cyclin dependent kinase inhibitor 1C)
- CEMIP2 (cell migration inducing hyaluronidase 2)
- CHST1 (carbohydrate sulfotransferase 1)
- CLCN4 (Cl-/H+ antiporter 4)
- COLEC10 (collectin subfamily member 10)
- COLQ (collagen like tail subunit of asymmetric acetylcholinesterase)
- CRTC1 (CREB regulated transcription coactivator 1)
- CSNK1G1 (casein kinase 1 gamma 1)
- CYP4F12 (cytochrome P450 family 4 subfamily F member 12)
- CYRIA (CYFIP related Rac1 interactor A)
- EFR3B (EFR3 homolog B)
- ENTPD7 (ectonucleoside triphosphate diphosphohydrolase 7)
- EXOSC2 (exosome component 2)
- EXPH5 (exophilin 5)
- GAST (gastrin)
- GATA2 (GATA binding protein 2)
- GMPR (guanosine monophosphate reductase)
- GP5 (glycoprotein V platelet)
- GPR19 (G protein-coupled receptor 19)
- GPR20 (G protein-coupled receptor 20)
- GSTM5 (glutathione S-transferase mu 5)
- HAAO (3-hydroxyanthranilate 3,4-dioxygenase)
- HABP4 (hyaluronan binding protein 4)
- HEXIM1 (HEXIM P-TEFb complex subunit 1)
- HLA-DPA1 (major histocompatibility complex, class II, DP alpha 1)
- HLCS (holocarboxylase synthetase)
- HNRNPM (heterogeneous nuclear ribonucleoprotein M)
- HOXC4 (homeobox C4)
- HRH2 (histamine receptor H2)
- ICOSLG (inducible T cell costimulator ligand)
- IFIT5 (interferon induced protein with tetratricopeptide repeats 5)
- IGFBP5 (insulin like growth factor binding protein 5)
- IL6ST (interleukin 6 cytokine family signal transducer)
- INPP5D (inositol polyphosphate-5-phosphatase D)
- KCNAB1 (potassium voltage-gated channel subfamily A regulatory beta subunit 1)
- KCTD17 (potassium channel tetramerization domain containing 17)
- KRT9 (keratin 9)
- LAD1 (ladinin 1)
- LOC100287008
- LOC100289563
- LRRC31 (leucine rich repeat containing 31)
- MAP4 (microtubule associated protein 4)
- MAPK8IP3 (mitogen-activated protein kinase 8 interacting protein 3)
- MARCKS (myristoylated alanine rich protein kinase C substrate)
- MAU2 (MAU2 sister chromatid cohesion factor)
- MCM3AP (minichromosome maintenance complex component 3 associated protein)
- MEF2C (myocyte enhancer factor 2C)
- MLLT3 (MLLT3 super elongation complex subunit)
- MMP19 (matrix metallopeptidase 19)
- MYO1B (myosin IB)
- N4BP2L2-IT2 (N4BPL2 intronic transcript 2)
- NDUFA2 (NADH:ubiquinone oxidoreductase subunit A2)
- NEK9 (NIMA related kinase 9)
- NUMA1 (nuclear mitotic apparatus protein 1)
- NUPR1 (nuclear protein 1, transcriptional regulator)
- OR2C1 (olfactory receptor family 2 subfamily C member 1)
- PBXIP1 (PBX homeobox interacting protein 1)
- PLEK2 (pleckstrin 2)
- PLSCR3 (phospholipid scramblase 3)
- PYHIN1 (pyrin and HIN domain family member 1)
- REC8 (REC8 meiotic cohesin complex component)
- RFX2 (regulatory factor X2)
- RGS4 (regulator of G protein signaling 4)
- RHOT2 (ras homolog family member T2)
- RNASEL (ribonuclease L)
- RNF25 (ring finger protein 25)
- RORA (RAR related orphan receptor A)
- SGCD (sarcoglycan delta)
- SKP2 (S-phase kinase associated protein 2)
- SNRNP200 (small nuclear ribonucleoprotein U5 subunit 200)
- SPN (sialophorin)
- SPSB3 (splA/ryanodine receptor domain and SOCS box containing 3)
- SPTAN1 (spectrin alpha, non-erythrocytic 1)
- SPTLC2 (serine palmitoyltransferase long chain base subunit 2)
- STARD5 (StAR related lipid transfer domain containing 5)
- STK38 (serine/threonine kinase 38)
- TFAP4 (transcription factor AP-4)
- TM4SF5 (transmembrane 4 L six family member 5)
- TMC7 (transmembrane channel like 7)
- TSC22D4 (TSC22 domain family member 4)
- VPS9D1 (VPS9 domain containing 1)
- WDR59 (WD repeat domain 59)
- ZBTB22 (zinc finger and BTB domain containing 22)
- ZNF335 (zinc finger protein 335)
- ZNF862 (zinc finger protein 862)

Down-regulated or lower (100):
CCDC85C, PRR7, BTF3P12, LY6G6C, SHPK, SHARPIN, INO80D, SLC10A3, H2AC14, TRPV1, CCDC25, RNF2, CAPN5, GSTT1, ZC3H12A, DEAF1, RNF39, CNTN1, ZDHHC18, GID4, TMEM212, CYP17A1, SCGB2A2, DEFB1, ACADS,
B4GALT2, APOBEC3C, PIN1, RANBP17, LOC729164, GIT1, DGKG, GTF2F2, IGF2BP2, WNT10B, DOK5, GRIP2, PHKG2, AKTIP, ZNF16, KCNMB1, NLK, CHRNA5, TRAF2, TAGLN, PDLIM2, MTHFSD, KANSL1L, EEF2KMT, ZBTB38,
CLCN6, HYAL3, MOB3B, ASGR2, CD82, ZNF32, BNC2, PGGT1B, SLC68A1, SREK1IP1, LAIR2, GPR27, CTNNBIP1, CDKN2D, UBE2O, TCTA, TICAM1, SNAI1, CILP, APH1B, USP19, CCNE1, MYOZ3, PLCG2, ARSB,
ALKBH4, ADA2, PRAF2, SFMBT1, BIN3-IT1, MRPL52, TAF15, FLCN, MYO1E, MXD3, P2RY1, TOR4A, MTG1, TBC1D19, GABRR2, WDR62, BPNT2, IGLL3P, CDC42SE1, SULT1B1, PGP, ITGA2, PARG, RAB11FIP5, CHMP6
